Gene list: AKT1_knockout_211_GSE39699
Species: Homo sapiens
Database: Enrichr library Kinase Perturbations from GEO
Study: GSE39699
Set type: genes differentially expressed after knockdown, knockout, mutation or overexpression of the named gene
Resource: http://www.ncbi.nlm.nih.gov/geo/

Up-regulated or higher (300):
ABCD3, ABI3, ABL1, ACAD11, ACADL, ACTN1, ADAM23, ADAMDEC1, ADPRH, ALG3, ANPEP, ANXA5, AP1AR, API5, APOA5, ARHGAP15, ARHGAP31, ARHGDIB, ARL5A, ARMC10, ARPC1B, ATMIN, ATP6V0A1, ATP6V0C, ATP6V1B2,
ATP9A, B3GNT2, BATF3, BCL2, BEND4, BLMH, BLOC1S5, BPIFB1, BRAP, BRD7, C11orf24, C1QA, C1QC, CASP9, CCDC106, CCDC9, CD163, CD300LD, CD8B, CD99L2, CDC23, CDC42BPA, CENPA, CENPT, CEP170B,
CHDH, CHM, CHRNA2, CHUK, CLEC6A, CLN6, CLP1, CNDP2, COQ5, COX15, CPSF2, CREB3L3, CRLF2, CRLF3, CRYAB, CSNK2A1, CTSS, CTTN, CUL2, CYBB, CYTH4, DCHS1, DCK, DECR1, DHX36,
DLST, DMPK, DNAAF9, DNAJC11, DNAJC16, DOT1L, DUOXA2, DYNLT1, DYRK1B, EBF3, EFEMP1, EFL1, EGLN3, EIF4E, EPG5, EPHA1, ERC1, ERI2, ERLIN1, ESRP2, F3, FAM76A, FBLN2, FGFBP1, FIBP,
FLNA, FLNB, FN1, FSAF1, FYB1, GABPB1, GALNT3, GANAB, GAPDHS, GFM1, GFRA1, GINS2, GLIPR1, GPATCH2, GPR65, GPX8, GSKIP, GTF2E1, GYS2, HCAR2, HCFC1, HCK, HCLS1, HCST, HDAC6,
HGS, HIP1, HK2, HLA-G, HUS1, IDH3A, IL2RG, IL3RA, INO80C, INTS1, INTS7, ISY1-RAB43, ITIH4, JKAMP, KCNC3, KIF16B, KIF22, KIF5B, KLHDC4, KLHDC7A, KLHL4, KLRD1, LENG9, LGALS3BP, LIG3,
LILRB3, LIMA1, LMO7, LOC100129361, LPCAT3, LRPPRC, MAP3K14, MAP4K1, MCUR1, MDFIC, MEIS3, MICU1, MRPS2, MSH3, MTM1, MTMR10, MTMR9, MTRR, MYBBP1A, NAA50, NANP, NDUFAB1, NFAM1, NHLRC3, NMNAT1,
NMRK1, NUP133, NUP155, NVL, OAZ2, OGFRL1, OIT3, OVOS2P, OXR1, P2RX7, P2RY1, PACS2, PALMD, PALS1, PDCD6, PDS5A, PEF1, PELP1, PEX1, PEX10, PEX13, PIANP, PIGC, PIGO, PIGP,
PITRM1, PLA2G7, PLAC8, PLEKHO2, PMS2, POLA1, POLE2, PON2, PPA2, PPP2R1A, PPP6R1, PRKAR2A, PRKCQ, PROSER1, PRPF18, PSKH1, PTGR3, PTPRT, PTRH2, RAB19, RAB37, RAD23B, RAD51B, RANGAP1, RASGRP4,
RCAN2, RHOH, RHOT2, RMDN3, RND3, RNF103, RNF149, RSBN1L, S1PR2, SAMHD1, SARS2, SASH3, SCAMP5, SERPINA11, SFTPD, SGTB, SLAMF6, SLC16A5, SLC25A26, SLC28A2, SLC39A4, SLC60A2, SMIM7, SMPD5, SNTB1,
SNX20, SPECC1, SPIN1, SPINT1, SPN, SRPRA, SRRD, STK39, STXBP4, SYT10, TAP1, TBL2, TCAF2, THNSL2, TIMCC, TKT, TMEM150B, TMEM176B, TMEM177, TMEM185B, TMEM245, TMEM82, TMT1B, TRAF4, TRAF5,
TRAPPC11, TSPAN8, TTYH2, TXNIP, UBA7, UBR3, ULK1, USP10, UTP20, VAMP1, VCL, VPS39, VPS41, VWA8, WDR86, WHRN, YY2, ZBED5, ZFYVE26, ZNF266, ZNF267, ZNF287, ZNF653, ZNF672, ZYX

Down-regulated or lower (300):
TMEM63A DMWD LCMT1 DPM2 PEX11B SLBP RNF187 GRB2 SOCS5 GRM2 FGB RDH14 CEMIP2 SIL1 CEBPD COMMD7 SCFD1 ZBTB39 TENT5C HTRA2 ZC3H7A RPS16 ANKRD10 CACTIN DAZAP2
RPL26 BTF3 RPL37A OAZ1 TNNI2 RWDD2B FLI1 ZNF32 SPEN RP9 SPG7 POLR2C TCTA MED14 SIRT4 CIAO1 PDCD7 CPSF7 JPT2 SRP54 RPL7A MAMSTR DEDD TRAF7 RACK1
NOB1 SLC12A5 MLST8 RAB40C CHFR RPS25 PRR14 GPC4 CIZ1 FAM220A LRRC47 RETREG2 POFUT2 INPP5E METTL25B ATP7A SEC61A1 PSMC2 ZCCHC17 MTA2 SEMA6B NPM3 FLII FOXJ2 ZNF768
RGL3 VEZF1 MON1A PDGFC ITPKC SUGP2 PPP1R3A RGS3 RAB21 RSPRY1 PRPF4 FAU RHOT1 RPS28 SLC22A4 TRIR RPS23 FARSA NIPBL PRKCZ P2RX2 RAMP2 TIMM44 FETUB CDK16
AEBP1 NUDT21 VPS50 TAMALIN CTU1 SLC45A3 WRAP53 ANKRD45 CLPB GPM6A NOXO1 GPR162 SLC40A1 CFAP410 ECSIT PKD1 SH2D3C L2HGDH ALG12 CA9 COA4 DCDC1 PISD CBLC BHMT2
SPP1 RASSF8 PLPBP PORCN SEC14L2 DDOST ZC3H18 RDH11 TXLNA WDR43 FAM89B ANKRD28 EFS COPS4 SDC4 ACMSD TSEN15 GMCL1 EIF2AK3 HS6ST1 FBXO7 LSM10 AP4B1 TMED10 TOR2A
SEC63 ASPG STAT2 UQCRHL ARHGAP44 CHCHD5 FBXO46 UBR5 EVA1C LSM14B RPUSD4 TNPO3 SFXN5 KDELR2 EXOC8 HERPUD2 RPAP2 LMF1 ZSCAN22 PPDPF CLPTM1L TCF25 RBM39 NR1H2 SND1
CTSA SNX12 PPT2 NUDT4 SNX18 INTU ACP6 PDXDC1 NEO1 UBR2 TRAPPC6B ZFAND5 CDS2 IDNK THAP4 MRPL58 ACTR1B TOMM70 TICAM1 DPAGT1 RAPGEF3 STRN3 BCL7B TRMT112 AMZ2
PRNP DDX41 TSLIG3C SEC24B SFTPA1 NEURL4 SCAI ETHE1 PPM1D CNOT10 TXNDC11 NT5DC3 ZNRF1 MLH1 NDUFV1 PI4KA CRACR2B TMEM161A DNAJC21 MFAP1 TIMM10B ZDHHC8 RPL35 HAUS1 CREBZF
RPLP0 ZNF565 NINJ1 COQ8A NPEPPS SART3 PCBP2 SRP72 MXRA8 HDAC5 PPP2R5D TBX2 RORC WDR3 SHMT2 TUFM NELFA GDI2 PLG SLC39A7 MRPS9 PPP4R3A GJC3 PKD2L2 PFKL
FAM114A2 INO80E EIF3H ISG20L2 TMEM192 OGFOD3 UBXN6 ALKBH5 TP53INP1 USP16 SLC71A2 DOLPP1 AHR EMC8 CSNK1D RGL2 ATP5PO LUC7L ZNF322 EPC2 OVCA2 KATNA1 TASP1 TUT1 USHBP1
ZNF598 GDF1 KIZ UBL7 HIVEP1 ARID4A PSEN2 RALBP1 BMP1 MEN1 RAD52 KLHL22 EHMT2 RAB4A PARG GNPNAT1 ATAD2 LEMD2 CSTF1 ATP13A1 RPS11 FAM168A FLT1 DHX30 NUDT13
